# CPC006 HCC515 24H-curcumin-48.0

Organism: Homo sapiens
Source: Enrichr library LINCS L1000 Chem Pert
Set type: genes differentially expressed after treatment with a drug or compound
Resource: https://clue.io/

Up-regulated or higher (135):
AAGAB, AASS, ABI2, APMAP, ARHGAP11A, ARHGAP12, BMP7, C11orf71, C5, C6orf62, CALM3, CALU, CAPN10, CCDC59, CCL25, CCND2, CD44, CD93, CDC14B, CDC40, CDIPT, CEP104, CLCNKB, CST8, DDB1,
DICER1, DPM2, DPT, DTNA, DVL1, ELF5, ENPP1, ESR1, FOXC2, GCLC, GJB3, GLS, HNF4G, HNRNPA3, HSP90B1, HSPH1, HUNK, HUS1, IBTK, ICAM2, ICOS, IFNA14, IFT122, IFT81, IGHM,
IGLV6-57, IPPK, IRS4, ITGA1, ITGA10, ITGB5, ITGB6, ITPK1, ITSN1, JPT2, JUN, KAT7, KATNA1, KCND3, KDM4A, KHDRBS3, KIF18B, KLHL26, LAP3, LMX1B, MAB21L1, MARCKS, MBNL1, MCFD2, MELK,
MLNR, MRM2, MTA2, MTCL2, MTERF4, NCR3, NEUROG3, NOX4, NPM1, NPM3, NQO2, NR0B1, NR0B2, NR4A1, NREP, NRG1, NRXN2, OR10H2, P2RX1, PARD3, PAX4, PGGT1B, PHGDH, PLEKHA6, PLXNB2,
POLR1HASP, PPAN, PPIA, PRCP, PRDM2, PRPSAP2, PRY, PTGDR, PTK2B, PTMA, RAB11A, RAB3GAP1, RAD50, RBM42, REEP5, RREB1, SH3BP5, SLC66A2, SORBS1, SUV39H1, SYTL2, TBC1D1, TBX10, TCF12, TG,
TGFB2, TGM2, TIMP3, UTP14A, VASP, WASHC3, ZNF329, ZNF512B, ZZEF1, ZZZ3

Down-regulated or lower (191):
GRM5, EXOSC2, APOA1, RAB31, CD55, AKR1C1, DUSP1, CCN2, BEND5, BLOC1S1, GLUD2, SPAG7, CENPM, RECK, CDC37, PPP1R17, CUL4A, MYDGF, CALB2, CSPG4, CDC25B, GABBR2, LINC01558, RXYLT1, LSR,
SATB1, DDX47, FGFR2, CCDC40, BAMBI, ATF6, ENPP4, ASGR1, IQGAP1, LIPA, KHDC4, GCNT3, DDX21, AOAH, CASKIN2, PPAT, DCLK2, RLBP1, GFPT1, VAPB, IARS2, ACO2, NPEPL1, ASGR2, FOXK2,
KIF14, CUL4B, EFCAB14, PGAP4, DCPS, DAXX, DUSP3, GTF3A, RAI14, SCAND1, ARTN, ADAM3A, ALG5, FCER2, ATP5PD, RNMT, CHST3, FKBP4, DDX46, CCNL1, CCL11, ASAP3, GYS1, TSR3, CARMIL1,
PCM1, ADAMTS2, PLAAT1, CD6, CPS1, GPRC5B, GRAMD1C, BMP7, CRHR2, CCDC121, CROCC, AMBN, STAT5B, CYP2E1, ZNF274, CISD1, PSMD9, EHBP1, GGA1, FBXO11, ATP6V1D, CCDC28B, CTSH, H4C4, XBP1,
ABLIM1, IL1B, ABCD1, CALCB, FBXW4P1, CLDN9, BNIP3L, FAM149A, GOLGA7, TBXA2R, CACNB1, TXNL4B, LINC00574, ETFB, ATP8B4, FLOT1, GAREM1, TP53BP1, ARHGAP25, GARRE1, ABCG1, CNTLN, CTRB2, ATXN1, GLDC,
CRYZ, EIF2B1, BBS9, FPGT, ASMT, CACNA1I, EWSR1, GNPAT, CYTH1, SMNDC1, CCDC33, ASB1, COL4A6, FOXO4, ARID5B, CSGALNACT2, DVL2, BLMH, PUM2, BRF1, ADGRB3, CPSF1, AMACR, HAND2, SGCB,
ADRA1A, AUH, FFAR3, GOSR2, CNOT4, NGRN, ADH5, CHKB, AADAC, AURKA, HCN2, ARSB, ATXN7L1, ADAM28, BABAM2, CYB5R4, FOXD2, HAMP, PSME2, CD33, SFN, DENR, AQP1, ERG, CASP3,
CXCL12, DEK, BHLHE40, ACAT1, GRM1, FUT9, FANCF, CSNK1A1, GABRA4, APPBP2, GARNL3, CDK14, FMNL1, CREBBP, ABHD17A, RRN3
